Organism: Homo sapiens
Source: Harmonizome dataset Tahoe Therapeutics Tahoe 100M Perturbation Atlas
Set type: drug perturbation
Association: gene-drug perturbation associations by differential expression of gene following drug perturbation
Measurement: gene expression by RNA-seq

Increased expression (100):
- TXNRD1 (thioredoxin reductase 1)
- YBX1 (Y-box binding protein 1)
- ZFP36 (ZFP36 zinc finger CCCH-type)
- RPS16 (ribosomal protein S16)
- ERRFI1 (ERBB receptor feedback inhibitor 1)
- RPS12 (ribosomal protein S12)
- MT2A (metallothionein 2A)
- RPLP0 (ribosomal protein lateral stalk subunit P0)
- RPS3 (ribosomal protein S3)
- SCD (stearoyl-CoA desaturase)
- FTL (ferritin light chain)
- HSP90AB1 (heat shock protein 90 alpha family class B member 1)
- TMEM41B (transmembrane protein 41B)
- GARS1 (glycyl-tRNA synthetase 1)
- EIF4G2 (eukaryotic translation initiation factor 4 gamma 2)
- RPS2 (ribosomal protein S2)
- B2M (beta-2-microglobulin)
- ERO1A (endoplasmic reticulum oxidoreductase 1 alpha)
- S100A6 (S100 calcium binding protein A6)
- PLOD2 (procollagen-lysine,2-oxoglutarate 5-dioxygenase 2)
- FTH1 (ferritin heavy chain 1)
- RPL35A (ribosomal protein L35a)
- SUPT5H (SPT5 homolog, DSIF elongation factor subunit)
- ITGB1 (integrin subunit beta 1)
- ARRDC3 (arrestin domain containing 3)
- RTN4 (reticulon 4)
- NPM1 (nucleophosmin 1)
- NAP1L1 (nucleosome assembly protein 1 like 1)
- GCNT2 (glucosaminyl (N-acetyl) transferase 2 (I blood group))
- FOSL1 (FOS like 1, AP-1 transcription factor subunit)
- MYH9 (myosin heavy chain 9)
- SMAD3 (SMAD family member 3)
- RPL12 (ribosomal protein L12)
- SEMA4B (semaphorin 4B)
- WWTR1 (WW domain containing transcription regulator 1)
- SFTPA2 (surfactant protein A2)
- KTN1 (kinectin 1)
- EEF2 (eukaryotic translation elongation factor 2)
- ENO1 (enolase 1)
- RPLP1 (ribosomal protein lateral stalk subunit P1)
- KLF6 (KLF transcription factor 6)
- DGKD (diacylglycerol kinase delta)
- DDIT4 (DNA damage inducible transcript 4)
- RACK1 (receptor for activated C kinase 1)
- NAMPT (nicotinamide phosphoribosyltransferase)
- TOP2A (DNA topoisomerase II alpha)
- PCBP2 (poly(rC) binding protein 2)
- CENPF (centromere protein F)
- ARL6IP1 (ARL6 interacting reticulophagy regulator 1)
- P4HA1 (prolyl 4-hydroxylase subunit alpha 1)
- PFN1 (profilin 1)
- SQSTM1 (sequestosome 1)
- IPO7 (importin 7)
- FBL (fibrillarin rRNA 2'-O-methyltransferase)
- ANXA2 (annexin A2)
- NFE2L1 (NFE2 like bZIP transcription factor 1)
- LOC112694756 (uncharaterized LOC112694756)
- PABPC1 (poly(A) binding protein cytoplasmic 1)
- RPS19 (ribosomal protein S19)
- ZNF292 (zinc finger protein 292)
- ASPH (aspartate beta-hydroxylase)
- TAF1D (TATA-box binding protein associated factor, RNA polymerase I subunit D)
- BIRC2 (baculoviral IAP repeat containing 2)
- OGA (O-GlcNAcase)
- APLP2 (amyloid beta precursor like protein 2)
- RPS8 (ribosomal protein S8)
- ITGAV (integrin subunit alpha V)
- ACTN4 (actinin alpha 4)
- SPAG9 (sperm associated antigen 9)
- NFKBIA (NFKB inhibitor alpha)
- HSPD1 (heat shock protein family D (Hsp60) member 1)
- MATR3 (matrin 3)
- TBC1D8 (TBC1 domain family member 8)
- HSPA9 (heat shock protein family A (Hsp70) member 9)
- ADAM17 (ADAM metallopeptidase domain 17)
- NUCKS1 (nuclear casein kinase and cyclin dependent kinase substrate 1)
- VMP1 (vacuole membrane protein 1)
- FXR1 (FMR1 autosomal homolog 1)
- XPO1 (exportin 1)
- LOC102724023 (glutamine amidotransferase class 1 domain containing 3B)
- ATP13A3 (ATPase 13A3)
- YBX3 (Y-box binding protein 3)
- RPL23 (ribosomal protein L23)
- SET (SET nuclear proto-oncogene)
- PGK1 (phosphoglycerate kinase 1)
- MFGE8 (milk fat globule EGF and factor V/VIII domain containing)
- RPS4X (ribosomal protein S4 X-linked)
- RPL11 (ribosomal protein L11)
- CHD1 (chromodomain helicase DNA binding protein 1)
- CSDE1 (cold shock domain containing E1)
- RPL3 (ribosomal protein L3)
- PRRC2C (proline rich coiled-coil 2C)
- HMGCS1 (3-hydroxy-3-methylglutaryl-CoA synthase 1)
- RPL30 (ribosomal protein L30)
- RBPJ (recombination signal binding protein for immunoglobulin kappa J region)
- GOLGA4 (golgin A4)
- RPS17 (ribosomal protein S17)
- SOX9 (SRY-box transcription factor 9)
- NUP58 (nucleoporin 58)
- JUN (Jun proto-oncogene, AP-1 transcription factor subunit)

Decreased expression (100):
AKAP12, KCNMA1, VIM, AHNAK, THSD4, SLC35F3, VCL, TRIO, HSP90B1, PTMA, HSPA5, EGFR, HMGA2, SDK1, DST, MTHFD1L, TANC2, TNS3, KCNQ5, INTS6, ATG7, GAPDH, RNF220, PTK2, EHBP1,
NAV2, AGAP1, DIAPH2, MACF1, IMMP2L, ACTG1, PTPN14, SBF2, ATM, GNB1, HSPG2, HIVEP3, EIF4G3, SEPTIN9, EXT1, MYO1E, PATJ, NHSL1, NUP98, EXOC4, SUPT3H, ZNF780B, RABGEF1, STXBP5, MSRB3,
CUX1, LPP, CDK13, RAD51B, NPAS2, PITPNC1, CTBP2, SAMD4A, ASAP2, RABGAP1L, UACA, EEPD1, ZNF407, BICD1, FUS, MAML3, TPM1, LRCH3, VTI1A, AGO3, SERPINE1, ARID1B, TIAM2, HERC4, CMIP,
ZBTB20, PRKCA, ST3GAL3, USP34, ASH1L, CTSD, RASAL2, IGF1R, VPS13B, LARP1B, R3HDM2, ZNF546, EFNA5, MAP4, HM13, ZDHHC14, LIMS1, TCF12, ZMYND8, RBMX, TTC28, PRG2, ATP9B, UBASH3B, DOCK1

Gene list: Almonertinib (hydrochloride)_PANC-1
Almonertinib (hydrochloride) perturbation in PANC-1 cell line (Tahoe Therapeutics)
